Set: flufenamic acid-316
Species: Homo sapiens
Database: Harmonizome dataset CMAP Signatures of Differentially Expressed Genes for Small Molecules
Set type: small molecule perturbation
Association: gene-small molecule associations by differential expression of gene following small molecule perturbation
Measurement: gene expression by microarray

Increased expression (100):
- A4GALT (alpha 1,4-galactosyltransferase (P1PK blood group))
- ADAMTS2 (ADAM metallopeptidase with thrombospondin type 1 motif 2)
- ALDH2 (aldehyde dehydrogenase 2 family member)
- ANK1 (ankyrin 1)
- APOLD1 (apolipoprotein L domain containing 1)
- BAIAP3 (BAI1 associated protein 3)
- BIN1 (bridging integrator 1)
- CACNA1A (calcium voltage-gated channel subunit alpha1 A)
- CACNA1E (calcium voltage-gated channel subunit alpha1 E)
- CALCA (calcitonin related polypeptide alpha)
- CAMKV (CaM kinase like vesicle associated)
- CCDC70 (coiled-coil domain containing 70)
- CCDC87 (coiled-coil domain containing 87)
- CDC25C (cell division cycle 25C)
- CDCP1 (CUB domain containing protein 1)
- CDK3 (cyclin dependent kinase 3)
- CDKL3 (cyclin dependent kinase like 3)
- CH25H (cholesterol 25-hydroxylase)
- CHRNA1 (cholinergic receptor nicotinic alpha 1 subunit)
- CLDN17 (claudin 17)
- CMKLR1 (chemerin chemokine-like receptor 1)
- COL4A1 (collagen type IV alpha 1 chain)
- COL6A3 (collagen type VI alpha 3 chain)
- CST4 (cystatin S)
- CYB5R2 (cytochrome b5 reductase 2)
- CYP19A1 (cytochrome P450 family 19 subfamily A member 1)
- DGCR5 (DiGeorge syndrome critical region gene 5)
- EML2 (EMAP like 2)
- ESR1 (estrogen receptor 1)
- FCN3 (ficolin 3)
- FGFR4 (fibroblast growth factor receptor 4)
- FTCD (formimidoyltransferase cyclodeaminase)
- FXYD1 (FXYD domain containing ion transport regulator 1)
- GAB1 (GRB2 associated binding protein 1)
- GIT2 (GIT ArfGAP 2)
- GLG1 (golgi glycoprotein 1)
- GPR4 (G protein-coupled receptor 4)
- HBD (hemoglobin subunit delta)
- HBE1 (hemoglobin subunit epsilon 1)
- HPX (hemopexin)
- HRH1 (histamine receptor H1)
- HSD17B14 (hydroxysteroid 17-beta dehydrogenase 14)
- IFI6 (interferon alpha inducible protein 6)
- KCNB2 (potassium voltage-gated channel subfamily B member 2)
- KDM5D (lysine demethylase 5D)
- KIF25-AS1 (KIF25 antisense RNA 1)
- KLHL1 (kelch like family member 1)
- KLK12 (kallikrein related peptidase 12)
- KLRD1 (killer cell lectin like receptor D1)
- KRT6A (keratin 6A)
- LIAS (lipoic acid synthetase)
- LINC00652 (long independently transcribed non-coding RNA 652)
- LOC441601
- MAOA (monoamine oxidase A)
- MAP1LC3C (microtubule associated protein 1 light chain 3 gamma)
- MASP2 (MBL associated serine protease 2)
- MCHR1 (melanin concentrating hormone receptor 1)
- MOCS1 (molybdenum cofactor synthesis 1)
- MTNR1A (melatonin receptor 1A)
- MYH7 (myosin heavy chain 7)
- MYL1 (myosin light chain 1)
- MYL3 (myosin light chain 3)
- NCKAP1L (NCK associated protein 1 like)
- NFATC4 (nuclear factor of activated T cells 4)
- NMNAT2 (nicotinamide nucleotide adenylyltransferase 2)
- NOX5 (NADPH oxidase 5)
- NPAT (nuclear protein, coactivator of histone transcription)
- NUDT2 (nudix hydrolase 2)
- NXF2 (nuclear RNA export factor 2)
- PAX1 (paired box 1)
- PDE4DIP (phosphodiesterase 4D interacting protein)
- PTGDS (prostaglandin D2 synthase)
- PTPRT (protein tyrosine phosphatase receptor type T)
- RABEP2 (rabaptin, RAB GTPase binding effector protein 2)
- RALBP1 (ralA binding protein 1)
- RFX2 (regulatory factor X2)
- RGP1 (RGP1 partner of RAB6A GEF complex)
- RIMS1 (regulating synaptic membrane exocytosis 1)
- RND2 (Rho family GTPase 2)
- RRAGD (Ras related GTP binding D)
- SLC13A3 (solute carrier family 13 member 3)
- SLC35D1 (solute carrier family 35 member D1)
- SLC7A7 (solute carrier family 7 member 7)
- SLC8A1 (solute carrier family 8 member A1)
- SPAM1 (sperm adhesion molecule 1)
- SPRY2 (sprouty RTK signaling antagonist 2)
- SPTAN1 (spectrin alpha, non-erythrocytic 1)
- SPTLC2 (serine palmitoyltransferase long chain base subunit 2)
- STOML1 (stomatin like 1)
- STX2 (syntaxin 2)
- SYN1 (synapsin I)
- TBCD (tubulin folding cofactor D)
- TNFRSF25 (TNF receptor superfamily member 25)
- TNK1 (tyrosine kinase non receptor 1)
- TRPM8 (transient receptor potential cation channel subfamily M member 8)
- VIPR2 (vasoactive intestinal peptide receptor 2)
- WIZ (WIZ zinc finger)
- ZCWPW1 (zinc finger CW-type and PWWP domain containing 1)
- ZNF460 (zinc finger protein 460)
- ZNRF4 (zinc and ring finger 4)

Decreased expression (98):
- ACVRL1 (activin A receptor like type 1)
- ALX3 (ALX homeobox 3)
- APBA1 (amyloid beta precursor protein binding family A member 1)
- APBB1 (amyloid beta precursor protein binding family B member 1)
- ARHGEF28 (Rho guanine nucleotide exchange factor 28)
- ARHGEF6 (Rac/Cdc42 guanine nucleotide exchange factor 6)
- AURKC (aurora kinase C)
- BMAL2 (basic helix-loop-helix ARNT like 2)
- C3orf18 (chromosome 3 open reading frame 18)
- CA5BP1 (carbonic anhydrase 5B pseudogene 1)
- CBX7 (chromobox 7)
- CBX8 (chromobox 8)
- CCDC121 (coiled-coil domain containing 121)
- CD38 (CD38 molecule)
- COPZ2 (coat protein complex I subunit zeta 2)
- CYP20A1 (cytochrome P450 family 20 subfamily A member 1)
- CYP26B1 (cytochrome P450 family 26 subfamily B member 1)
- CYP2C19 (cytochrome P450 family 2 subfamily C member 19)
- CYSLTR2 (cysteinyl leukotriene receptor 2)
- DEF6 (DEF6 guanine nucleotide exchange factor)
- DGKD (diacylglycerol kinase delta)
- DRP2 (dystrophin related protein 2)
- DUSP13B (dual specificity phosphatase 13B)
- FGF16 (fibroblast growth factor 16)
- FGFBP1 (fibroblast growth factor binding protein 1)
- FOLR2 (folate receptor beta)
- FOXRED2 (FAD dependent oxidoreductase domain containing 2)
- GPR19 (G protein-coupled receptor 19)
- GREB1L (GREB1 like retinoic acid receptor coactivator)
- GRIN2A (glutamate ionotropic receptor NMDA type subunit 2A)
- HCN4 (hyperpolarization activated cyclic nucleotide gated potassium channel 4)
- HERC6 (HECT and RLD domain containing E3 ubiquitin protein ligase family member 6)
- IHH (Indian hedgehog signaling molecule)
- ITGA8 (integrin subunit alpha 8)
- ITPKB (inositol-trisphosphate 3-kinase B)
- KBTBD4 (kelch repeat and BTB domain containing 4)
- KCNIP2 (potassium voltage-gated channel interacting protein 2)
- KCNJ10 (potassium inwardly rectifying channel subfamily J member 10)
- KDM8 (lysine demethylase 8 (putative))
- KIFAP3 (kinesin associated protein 3)
- KIFC1 (kinesin family member C1)
- KIR2DS1 (killer cell immunoglobulin like receptor, two Ig domains and short cytoplasmic tail 1)
- KIR3DL1 (killer cell immunoglobulin like receptor, three Ig domains and long cytoplasmic tail 1)
- KLF2 (KLF transcription factor 2)
- KLHDC8A (kelch domain containing 8A)
- KLHL3 (kelch like family member 3)
- LFNG (LFNG O-fucosylpeptide 3-beta-N-acetylglucosaminyltransferase)
- LGALS9 (galectin 9)
- LIN7A (lin-7 cell polarity scaffold A)
- MACROH2A2 (macroH2A.2 histone)
- MFSD12 (major facilitator superfamily domain containing 12)
- MICOS10P1 (MICOS10 pseudogene 1)
- MLXIPL (MLX interacting protein like)
- MYBPH (myosin binding protein H)
- MYL2 (myosin light chain 2)
- MYO1F (myosin IF)
- NAA80 (N-alpha-acetyltransferase 80, NatH catalytic subunit)
- NPL (N-acetylneuraminate pyruvate lyase)
- NPY4R (neuropeptide Y receptor Y4)
- OR10H1 (olfactory receptor family 10 subfamily H member 1)
- PFAS (phosphoribosylformylglycinamidine synthase)
- PGS1 (phosphatidylglycerophosphate synthase 1)
- PKD2L1 (polycystin 2 like 1, transient receptor potential cation channel)
- PPP2R2D (protein phosphatase 2 regulatory subunit Bdelta)
- PRKACG (protein kinase cAMP-activated catalytic subunit gamma)
- PRMT7 (protein arginine methyltransferase 7)
- PRSS2 (serine protease 2)
- PYCR3 (pyrroline-5-carboxylate reductase 3)
- RAC3 (Rac family small GTPase 3)
- RAVER2 (ribonucleoprotein, PTB binding 2)
- RBPJL (recombination signal binding protein for immunoglobulin kappa J region like)
- RFPL2 (ret finger protein like 2)
- RNF19A (ring finger protein 19A, RBR E3 ubiquitin protein ligase)
- RRAGB (Ras related GTP binding B)
- SDC3 (syndecan 3)
- SGTA (small glutamine rich tetratricopeptide repeat co-chaperone alpha)
- SIT1 (signaling threshold regulating transmembrane adaptor 1)
- SLC44A4 (solute carrier family 44 member 4)
- SLC4A1 (solute carrier family 4 member 1 (Diego blood group))
- SLC7A2 (solute carrier family 7 member 2)
- SPP2 (secreted phosphoprotein 2)
- STARD8 (StAR related lipid transfer domain containing 8)
- SYT2 (synaptotagmin 2)
- TAF15 (TATA-box binding protein associated factor 15)
- TGFB1I1 (transforming growth factor beta 1 induced transcript 1)
- TNFRSF14 (TNF receptor superfamily member 14)
- TNFRSF8 (TNF receptor superfamily member 8)
- TNN (tenascin N)
- TRPC2 (transient receptor potential cation channel subfamily C member 2 (pseudogene))
- TSPAN32 (tetraspanin 32)
- TTR (transthyretin)
- UMOD (uromodulin)
- UNC93B1 (unc-93B1 regulator of TLR signaling)
- VPS50 (VPS50 subunit of EARP/GARPII complex)
- ZBED2 (zinc finger BED-type containing 2)
- ZFR2 (zinc finger RNA binding protein 2)
- ZKSCAN4 (zinc finger with KRAB and SCAN domains 4)
- ZNF211 (zinc finger protein 211)
